Organism: Homo sapiens
Source: Harmonizome dataset Carcinogenome Chemical Perturbation Carcinogenicity Signatures
Set type: small molecule perturbation
Association: gene-small molecule perturbation associations by differential expression of gene following small molecule perturbation
Measurement: gene expression by L1000 assay

Increased expression (8):
SPAG4 DYRK3 CXCR4 AGR2 KCTD5 CCL2 ZBTB35 DNAJC15

Decreased expression (12):
- SGK1 (serum/glucocorticoid regulated kinase 1)
- BASP1 (brain abundant membrane attached signal protein 1)
- FIS1 (fission, mitochondrial 1)
- CCDC86 (coiled-coil domain containing 86)
- SLC7A5 (solute carrier family 7 member 5)
- NRIP1 (nuclear receptor interacting protein 1)
- CLTB (clathrin light chain B)
- SOAT2 (sterol O-acyltransferase 2)
- TCEA2 (transcription elongation factor A2)
- COPS6 (COP9 signalosome subunit 6)
- KRT14 (keratin 14)
- GK (glycerol kinase)

Gene list: CRCGN016_MCF10A.WT.HP_24H:K21
cresol 11.08 um perturbation at 24 h in MCF10A.WT.HP (Carcinogenome)
